Organism: Homo sapiens
Source: Harmonizome dataset Tahoe Therapeutics Tahoe 100M Perturbation Atlas
Set type: drug perturbation
Association: gene-drug perturbation associations by differential expression of gene following drug perturbation
Measurement: gene expression by RNA-seq

Increased expression (100):
- MDM2 (MDM2 proto-oncogene)
- POLR2A (RNA polymerase II subunit A)
- HSPA5 (heat shock protein family A (Hsp70) member 5)
- HSPA8 (heat shock protein family A (Hsp70) member 8)
- LAMC2 (laminin subunit gamma 2)
- RPS2 (ribosomal protein S2)
- DDB2 (damage specific DNA binding protein 2)
- ITGA2 (integrin subunit alpha 2)
- ARL6IP1 (ARL6 interacting reticulophagy regulator 1)
- LMO7 (LIM domain 7)
- KDM6A (lysine demethylase 6A)
- ZMAT3 (zinc finger matrin-type 3)
- EEF1A1 (eukaryotic translation elongation factor 1 alpha 1)
- XPC (XPC complex subunit, DNA damage recognition and repair factor)
- OSBPL3 (oxysterol binding protein like 3)
- GDF15 (growth differentiation factor 15)
- EPHA4 (EPH receptor A4)
- KDM4B (lysine demethylase 4B)
- CASZ1 (castor zinc finger 1)
- CDPF1 (cysteine rich DPF motif domain containing 1)
- TSC22D2 (TSC22 domain family member 2)
- FLNA (filamin A)
- IGF2 (insulin like growth factor 2)
- GPAT3 (glycerol-3-phosphate acyltransferase 3)
- SRP54 (signal recognition particle 54)
- MYO6 (myosin VI)
- KDM5B (lysine demethylase 5B)
- RPL4 (ribosomal protein L4)
- TGFBR2 (transforming growth factor beta receptor 2)
- PNPLA8 (patatin like domain 8, phospholipase A2)
- NUP58 (nucleoporin 58)
- HERC1 (HECT and RLD domain containing E3 ubiquitin protein ligase family member 1)
- ZMIZ1 (zinc finger MIZ-type containing 1)
- EP300 (EP300 lysine acetyltransferase)
- ARL15 (ARF like GTPase 15)
- TMA7 (translation machinery associated 7 homolog)
- FHL2 (four and a half LIM domains 2)
- EGLN1 (egl-9 family hypoxia inducible factor 1)
- SCYL2 (SCY1 like pseudokinase 2)
- RNF145 (ring finger protein 145)
- SLC5A3 (solute carrier family 5 member 3)
- SOX4 (SRY-box transcription factor 4)
- NPHS1 (NPHS1 adhesion molecule, nephrin)
- MARK4 (microtubule affinity regulating kinase 4)
- ATOSA (atos homolog A)
- ITFG1 (integrin alpha FG-GAP repeat containing 1)
- PPP2CB (protein phosphatase 2 catalytic subunit beta)
- USP3 (ubiquitin specific peptidase 3)
- TLN1 (talin 1)
- MLEC (malectin)
- TAFA2 (TAFA chemokine like family member 2)
- FBXL20 (F-box and leucine rich repeat protein 20)
- SPATS2L (spermatogenesis associated serine rich 2 like)
- EIF4H (eukaryotic translation initiation factor 4H)
- BHLHE40 (basic helix-loop-helix family member e40)
- THRB (thyroid hormone receptor beta)
- ARL8B (ARF like GTPase 8B)
- SUPT5H (SPT5 homolog, DSIF elongation factor subunit)
- ATF3 (activating transcription factor 3)
- TAC4 (tachykinin precursor 4)
- PRDM1 (PR/SET domain 1)
- HDAC3 (histone deacetylase 3)
- MPZL3 (myelin protein zero like 3)
- GADD45A (growth arrest and DNA damage inducible alpha)
- SLFN5 (schlafen family member 5)
- BMPR2 (bone morphogenetic protein receptor type 2)
- MIDEAS (mitotic deacetylase associated SANT domain protein)
- POLH (DNA polymerase eta)
- ATP2B1 (ATPase plasma membrane Ca2+ transporting 1)
- AMN1 (antagonist of mitotic exit network 1 homolog)
- BSDC1 (BSD domain containing 1)
- CLU (clusterin)
- SULF2 (sulfatase 2)
- HADHA (hydroxyacyl-CoA dehydrogenase trifunctional multienzyme complex subunit alpha)
- TMF1 (TATA element modulatory factor 1)
- RALA (RAS like proto-oncogene A)
- HEXIM1 (HEXIM P-TEFb complex subunit 1)
- FHIP1A (FHF complex subunit HOOK interacting protein 1A)
- ALG11 (ALG11 alpha-1,2-mannosyltransferase)
- NUS1 (NUS1 dehydrodolichyl diphosphate synthase subunit)
- FOXJ3 (forkhead box J3)
- TTC6 (tetratricopeptide repeat domain 6)
- PLK2 (polo like kinase 2)
- DPF3 (double PHD fingers 3)
- TPM3 (tropomyosin 3)
- CSNK1G1 (casein kinase 1 gamma 1)
- CREBRF (CREB3 regulatory factor)
- FAM169A (family with sequence similarity 169 member A)
- SFTPA2 (surfactant protein A2)
- FYN (FYN proto-oncogene, Src family tyrosine kinase)
- AP4S1 (adaptor related protein complex 4 subunit sigma 1)
- BOD1L1 (biorientation of chromosomes in cell division 1 like 1)
- TET2 (tet methylcytosine dioxygenase 2)
- DDX24 (DEAD-box helicase 24)
- UBQLN1 (ubiquilin 1)
- ATP6V0A1 (ATPase H+ transporting V0 subunit a1)
- PPP1CB (protein phosphatase 1 catalytic subunit beta)
- CASTOR2 (cytosolic arginine sensor for mTORC1 subunit 2)
- GRIN2C (glutamate ionotropic receptor NMDA type subunit 2C)
- OSBP (oxysterol binding protein)

Decreased expression (100):
PTMA, CD55, HSP90AA1, ACTG1, IMMP2L, RAD51B, RPL35A, HMGA2, TMSB10, IER3, FHIT, EGR1, GAPDH, LOC102724023, EGFR, HNRNPA2B1, RPS24, FRAS1, CD36, HSPD1, RPL37A, LDHA, GPRC5A, GPHN, EZR,
SLC2A1, FLOT1, RCOR1, CCSER1, FERMT1, TPT1, VCL, RPL23, RPLP1, ANXA2, RPL31, PABPC1, RPL34, ZFP36L1, RPS8, RPS29, HNRNPU, S100A6, SYNE2, ATXN1, CUX1, CENPF, RPS25, MKI67, CD9,
HDAC2, SCD, CTDSPL, SERPINB1, NAALADL2, FOSL1, MTHFD1L, DIAPH2, RPS3, ENO1, ITPKC, EXOC4, AGAP1, ZCCHC7, RPS14, ACTN4, SGPP2, SMYD3, RPL26, DEK, PRKDC, AREG, RPL9, RPLP2, TPM4,
S100A10, RPS21, RPS13, RPS19, RPL11, RPS27A, RPL12, TAF15, RPS6, TRAF3, KPNB1, TOP2A, RPS23, EHBP1, CMSS1, PARD3, RPS17, RPLP0, PHF14, BMP4, RPL5, PKM, RPL7A, RBM25, ANKRD17

Gene set: Idarubicin (hydrochloride)_SW48
Idarubicin (hydrochloride) perturbation in SW48 cell line (Tahoe Therapeutics)
